PLPP3
Homo sapiens, Harmonizome dataset LINCS L1000 CMAP CRISPR Knockout Consensus Signatures

phospholipid phosphatase 3 (NCBI Entrez Gene Database, 8613)

Link: https://ncbi.nlm.nih.gov/gene/8613
Set type: gene perturbation
Association: gene-gene associations by differential expression of gene A following perturbation of gene B
Measurement: gene expression by L1000 assay

Increased expression (250):
ZNF589, LSM5, DHCR24, CXCL12, ALDH1A1, SFRP4, SCD, CCL19, SRC, PTGIS, APOC1, MGP, GAL, C1R, GAS1, TSPYL5, MYH11, MS4A4A, OIP5, NR2F1, PCSK5, MCUB, DPYSL3, CD93, SORL1,
MTUS1, RASA4, MS4A6A, NCAPD3, CXCL9, LTA4H, CTSZ, ID1, LYZ, RPS4Y1, XK, DHCR7, ALDH1A2, SUB1, ADI1, IQGAP2, LMNB1, IRAK1, DDR2, METRN, GLB1L2, FABP4, DIXDC1, HEPH, HSD11B1,
PGC, CFD, C7, IMPA2, HPGD, TARP, NANOG, MALL, IKZF1, RBM47, CCL18, TFPI, SPINT2, PRKDC, NACC2, ANXA10, NLGN4X, TNFAIP2, CD320, HSD17B6, RPS6KA2, C1S, TACC1, PDGFRL, CRISPLD2,
LMNB2, SLC37A4, VWF, AZGP1, LTBP2, KIF20A, FCER1G, RFC5, IGF1, KIF18B, S100A12, MSL2, PRKAR2B, CSF2RB, HMGB1, ACAD8, BGN, FGL1, CILP, APRT, ZNF532, INSR, SNRPA, ENG, FADS1,
NUSAP1, IARS2, MFAP5, LBR, EIF1AY, NFIB, FASN, CTSS, PEG3, ICMT, RASSF2, STAT5A, FCGR2A, TBC1D9B, CCL21, AMD1, SPINK1, LEPR, RAPSN, SFRP1, NDNF, PLBD1, CES1, GATM, FRAT2,
TMEM109, USP7, ITGB2, CPOX, ADAT1, SC5D, DAPK1, LRP1, HMGCS1, CTSE, TIMM13, CYB5A, KRT18, TLR4, SKP2, RFC2, PBX1, ERG, CLIC2, AGR2, NPY1R, CDC20, MAFB, ACTB, ASCL1,
TMT1A, TMEM204, DDX21, ANPEP, HNRNPH1, F13A1, CASP10, ADH1B, JADE1, HOPX, MNDA, IGSF6, LTF, CCNF, TM4SF1, MSN, RPS17, MYO5C, CLU, KANK2, IDE, NINJ2, DNAJA3, TAGLN, C1QB,
KRT8, KDSR, RBM3, LMOD1, PTBP1, YWHAB, HHEX, PPP2R1B, TSPAN8, SRSF1, EML3, CDK5R1, GNA11, SNX1, USP22, NUCKS1, CTBP1, MXRA5, AIF1, DAZAP1, TGM2, COASY, MCM7, BMP6, TYROBP,
SLC19A1, PTP4A2, COL14A1, KDM5D, H2AX, PXDN, TADA2A, CAVIN1, IL15, SNRPF, DUT, ELN, DPYD, ZCCHC24, ADIRF, PLN, KCNMB4, DCN, CADPS2, RNF144A, MAML1, SERPINF1, WDR82, THYN1, PRC1,
MTMR11, RAB11A, TCF4, RNASE1, HS3ST1, ATP5F1D, CELF2, SPTBN1, NID1, CD163, FBN1, TNS1, HNRNPA2B1, BLTP2, SNRPD1, RAPGEF5, CD209, RASIP1, ACAT1, SNRNP40, UBL4A, GPRASP1, FGG, PKP3, C8orf33

Decreased expression (250):
IFI27, IFI6, IFIT1, ISG15, MX1, IFI44L, GNAS, CXCL8, IFI44, PEG10, ATF3, BAMBI, TUBB2A, PPP1R15A, AQP3, CDKN1A, VEGFA, SERPINB8, IRF7, DDIT3, HERC6, CXCL1, USP18, UBE2L6, NVL,
NEU1, S100A2, NR4A2, ISG20, GADD45A, CXCL2, KLF4, YPEL5, SCGB2A1, COG7, HEY1, ASS1, BPHL, TFPI2, IFITM1, CRYAB, IRF9, DDX60, BTG3, H2BC5, KRT5, ZIC1, HDAC9, DNAJB9, ATP6V1E1,
RSAD2, CAMK2N1, LRRC17, MLF1, IL6, ADM, ECM1, NFKBIE, MX2, RTP4, H2AC6, OAS2, AKAP9, GLRX, TSC22D3, IFI16, LGALS3BP, RIGI, IL1B, NEDD9, SP100, IFITM3, OAS1, IFIH1, SH3BGR,
PRAME, MEF2C, WIPI1, TNFSF10, SGCE, CD74, CSRP2, CXCL3, RCAN1, FOXG1, TKTL1, CCL20, GJA1, KLF6, CXCL14, L1CAM, TNNT1, SERPINB2, C21orf91, HBEGF, PTHLH, CHAC1, IFIT3, PSMB9, MB,
TAC1, ASNS, EGR1, TSPAN1, HSPA2, PLAT, TACSTD2, MAFF, HLA-A, TNNC1, SGK1, PRUNE2, HSPA6, EYA2, CAPN3, SERPINI1, SNAP25, XIC, DUSP14, RTN2, IFI35, NFIL3, OASL, HLA-B, MUC16,
MMP1, SNHG32, FLRT3, SLC2A10, PPP1R11, LOX, FOSL1, PMAIP1, WASL, EVI2A, WFDC2, APOBEC3B, RGCC, CD9, CNPY3, STAT1, MICA, LY6E, CD83, TNFRSF10B, KRT14, CGGBP1, STC1, KDELR3, PRSS21,
LGALS3, KRT23, ZC2HC1A, CEACAM1, FOSL2, TNFAIP3, MVP, STATH, ASXL2, MLPH, RRAD, TUFT1, CRELD2, AUTS2, MYOF, JUNB, PCLO, DMTF1, INPP4B, DNAJA1, DRG1, PSMB8, ARMCX1, H1-2, LRRN3,
GPR137B, ZNF395, COL2A1, CYCS, CD79B, LOXL2, NEBL, SPATS2L, GRB7, CA12, RRAGD, KRT13, SEMA3B, GDI2, SLC2A5, PFN2, PPFIBP1, SIX2, MUC2, KRT19, TNNC2, DUSP10, PHF11, MBOAT7, MXI1,
FOXC1, TIPARP, TRIM38, BBOX1, MAST4, GPNMB, FOLR1, PITX3, MAP1LC3B, GPRC5A, ARMCX2, ATP6V1F, FXYD3, KLHL24, MEIS1, ARMCX3, MINDY3, RGS4, CASP7, TOX, EDN1, TRIM22, TTN, XAF1, EZR,
RETREG1, SLC16A6, EFHC1, KCNJ16, FOSB, ATP9A, AOC1, MOSPD1, ACTA1, CUTA, NPIPB3, ACSF2, P4HA2, PRB1, MSLN, CSNK2B, AGO3, ARPP19, CHMP4A, CROT, SERPINA3, DEFB1, FHL2, SNAP29, GGH
